Gene list: BRD-A06276885_N-Benzylnaltrindole hydrochloride_VCAP_6.0_h_10.0_um
Species: Homo sapiens
Database: Harmonizome dataset LINCS L1000 CMAP Signatures of Differentially Expressed Genes for Small Molecules
Set type: small molecule perturbation
Association: gene-small molecule associations by differential expression of gene following small molecule perturbation
Measurement: gene expression by L1000 assay

Increased expression (15):
- LGALS4 (galectin 4)
- INSIG1 (insulin induced gene 1)
- SCD (stearoyl-CoA desaturase)
- SOX4 (SRY-box transcription factor 4)
- CST1 (cystatin SN)
- HMGCS1 (3-hydroxy-3-methylglutaryl-CoA synthase 1)
- DDIT4 (DNA damage inducible transcript 4)
- CAPN2 (calpain 2)
- LDLR (low density lipoprotein receptor)
- WNT5A (Wnt family member 5A)
- FDFT1 (farnesyl-diphosphate farnesyltransferase 1)
- RELB (RELB proto-oncogene, NF-kB subunit)
- TCFL5 (transcription factor like 5)
- RAMP1 (receptor activity modifying protein 1)
- TM4SF4 (transmembrane 4 L six family member 4)

Decreased expression (18):
1060P11.3 CCDC47 CDKN1B CILP DLD GNG10 HES1 IGHM IGKV1-5 LGALS3BP LRRC17 LTF MAN1C1 MXRA5 NRIP1 PLS3 STOM TSPAN13
